# Rorc KO mouse GSE27241 sample 1686

Organism: Mus musculus
Source: Enrichr library Gene Perturbations from GEO
Set type: genes differentially expressed after knockdown, knockout, mutation or overexpression of the named gene
Resource: http://www.ncbi.nlm.nih.gov/geo/

Up-regulated or higher (218):
1110002L01Rik, 1500002K03Rik, 1810013A23Rik, 2310058N22Rik, 2900011G08Rik, 3010003L21Rik, 4833403J16Rik, 5830456J23Rik, 9030619P08Rik, 9230114K14Rik, 9430027B09Rik, A130009E19Rik, A130040M12Rik, A230051N06Rik, A330023F24Rik, Acat3, Adora2b, Ahnak2, Arhgef3, Arrdc4, Asb2, Atp8b4, AU015536, AW061096, B3gnt8,
BC038268, Bcl2l11, Bmal2, Bst1, Btg2, C430002N11Rik, Cacnb2, Camk2b, Carmil3, Casp4, Cass4, Ccdc122, Ccn4, Ccng1, Ccr5, Ccr7, Cd200r1, Cd3g, Cd80, Cd86, Cd96, Cfap91, Chit1, Cited2, Ckmt1,
Clic3, Cnih2, Cox6b2, Cpne2, Cryba1, Csf1, Csrp3, Cxcr2, Cxcr3, Cyp4f39, D10ERTD584E, D9Wsu74e, Dcxr, Dgkk, Dglucy, Drgx, Dusp2, Dusp6, DXErtd242e, E430014B02Rik, Ecm1, Emilin2, Eno1, Enpp2, Epcam,
Ephx1, F2rl1, Fam20a, Fbxo46, Fgl2, Fxyd7, Gba1, Gbp2, Gbp8, Rgs16, Gimap7, Gja1, Glipr1, Glrx, Gm15085, Gm17767, GM20249, Gm2a, Gm4076, Gm7536, Gpm6b, Gpr15, Gpr171, Gpr174, Gpr83,
Gsn, Gvin1, Gzmb, H19, Hamp, Ier5, Ifi209, Ifitm1, Il10, Il12rb2, Il18, Il7r, Insig1, Isg20, Itgax, Izumo1r, Kcnj8, Kctd11, Klf10, Klrc1, Klrd1, Klrk1, Lgals3, LOC100504128, LOC102639841,
Ly6c1, Maf, Max, Mgll, Mgmt, Mgst2, Mir142, Mir155, Mir22hg, Mndal, Mgat2, Moxd1, Myo3b, Nabp1, Neb, Ngf, Nkg7, Nlrp5, Nqo2, Nrn1, Otop3, Otub1, Pak6, Pcsk1, Pdcd1,
Pdcd5-ps, Pde4a, Penk, Perp, Pglyrp1, Phlda3, Pierce1, Pim1, Pim2, Pkp3, Plac8, Pmaip1, Prickle3, Pros1, Prss12, Prss30, Cap1, Psd, Pgf, Rdh10, Reep2, Resf1, Rpl7-ps8, S100a11, S100a4,
S100a6, Samd9l, Samt2b, Scml4, Sdc1, Sdc4, Sell, Sema7a, Serpinb5, Serpine1, Serpine2, Serpinf1, Sesn3, Spp1, Slamf6, Slamf7, Slc38a6, Slc66a3, Slfn1, Slfn2, Xdh, Stom, Tafa3, Tbxa2r, Tent5a,
Tgtp1, Tmem163, Tnfrsf22, Tnfrsf23, Tnfrsf8, Tnfsf11, Tnfsf4, Tnfsf8, Tpp1, Trp53inp1, Txnip, Ube2q2, Vat1l, Vgll1, Vmn1r51, Zbp1, Zfp53, Zmat3

Down-regulated or lower (382):
Arhgap11a, Cdc6, Arhgap33, Mad2l1, Vars1, Dars2, Cep57, Blm, Cep192, Ncapg2, Fes, Arhgap19, Mnd1, Birc5, Prc1, Rrp12, Mmp11, Zfp938, Smc2, AU018466, Ndufaf6, Gmnn, Knstrn, S1pr3, Xylt2,
Tars1, Tceal8, Depdc1b, Ttf2, Ckap2, Racgap1, Hivep1, G2e3, Lum, Hells, Avpi1, Aurkb, Parn, Cntrob, Epop, Rad51ap1, AA763515, Cdc25c, Plk4, Ndc1, Shmt2, Ncapd2, Lipg, Cep55, Lad1,
Cdca8, Rfc4, Cenpe, A930035D04Rik, Plxnd1, Mybl2, Tnk2, Atr, Ccdc63, Rad51, Cep89, Tnfrsf25, Cdca5, Hjurp, Gpt2, Smc4, Cit, Lratd2, Neil3, Tk1, Espl1, E2f7, Gas2l3, Nop58, Chac1,
Ppp1r14c, Tnnt1, Stard8, Uhrf1, Zfp418, Spag5, Gpsm2, Brca2, LOC106740, Pask, Rnu7, Nxt2, Ctps1, Cep44, Tedc2, Dtl, Ercc6l, Psat1, Asns, Pif1, Cenpq, Dctd, Cwf19l2, Tpx2, Oip5,
Hmgb3, Lsm5, Cdc25b, Dbp, Cep295, Il22, Csf2, D8Ertd56e, Slc15a3, Zfp982, Yars2, Pck2, Adh4, Cep70, Alkbh2, 4921524J17Rik, Nebl, Serpinc1, Lig1, Hmgn5, Sec24d, Cpd, Hspb6, Taf9-ps, Ncaph,
Dgat1, Kif20a, 2810408I11Rik, Cad, Armcx6, Tfb1m, 9430037O13Rik, Lyar, 2610021A01Rik, Tex30, Gm6756, Paqr8, Ccnk, Cdca7, H2-Q6, Krt18, Parpbp, Ada, C330006P03Rik, Nup43, Ltb4r1, Cep290, Selenoh, Lonrf3, Zwilch,
Pole, Marveld1, Mrps28, Cenpi, Cenph, Fbxo5, Spc24, Rasgef1b, Cip2a, Tacc3, Mex3b, Cdca2, Ect2, Per1, Brip1, Fam171b, Prr11, Matcap2, BC030867, Clspn, Mms22l, Sapcd2, Bub1, Fam111a, D17H6S56E-5,
Iyd, Spdl1, Ifrd1, Gm14057, Kif4, Ccnb1, Nt5dc2, Ccdc77, Arhgef39, Sack1d, Lix1l, Pole2, Ube2c, Prim1, Dlgap5, Incenp, Haus5, C9orf72, Depdc1a, Psmc3ip, Ccne2, Stmn1, Kif2c, Cdc45, Zbtb41,
Rpp40, Foxm1, Iqgap3, Cdc20, Mthfd2, Nek2, Kif18b, Plk1, Serpinb1a, Gap43, Afg2b, Selenom, Ccnf, Cdr2, Trip13, Mcm5, Sgf29, Bora, 4733401A01Rik, Lpar6, Cth, Ankle1, Hmmr, Slc3a2, Insl5,
1700129O19Rik, Rbp1, Phgdh, Qrsl1, H2ax, Asf1b, 9430015G10Rik, Pycr1, 6430706D22Rik, Neurl1b, H2bc21, Cenpp, Haus1, Nupr1, Timeless, Rrm2, Atf5, Poc1a, Cep72, Haus4, Vdr, Mki67, Ncapg, Nemp1, Lockd,
Kif11, Wdr90, H2ac23, Angptl6, Cdk1, Cenpa, Rasl11b, Trib3, H4c3, BC055324, Psph, Hs6st1, Kif23, Zfp9, Susd2, Arfgef3, Kif22, Kpna2, 2310035P21Rik, Ift172, Ube2t, Mtbp, Ccsap, Mcm8, Hypk,
Tbc1d31, Ccnb2, Ndc80, Aurka, Cenpf, Gins2, Iars1, Hmgn2-ps1, 4930422N03Rik, Kcnk6, Suv39h1, Reep4, Lrr1, Furin, Hirip3, Gcnt2, Ttk, Kif18a, Ufl1, Ift56, Tubg1, Alg6, Cks1b, Hspa1a, Slc7a5,
Rexo4, Atp10d, Dscc1, Myb, Ckap2l, Pold1, Ska3, Diaph3, Zgrf1, Stx11, Macir, H3c2, Knl1, Tnfaip1, Cenpk, Pdlim4, Cdkn3, Haspin, Dock10, Cenpl, Pde6d, Tmem218, Vax2, Mtfr2, Ccna2,
Aldh1l2, 2700099C18Rik, Cep43, Timd2, Mars1, Tmem14c, Gen1, 4930579G24Rik, Pkd1, 2010204K13Rik, Sgo1, Haus6, Shcbp1, AW050198, Enpp1, Disp1, Aspm, Sgo2a, Cldn12, Hspa1b, Bub1b, Slc9a5, 2610318N02Rik, Pex26, Zfp870,
Palb2, Ptbp2, Oxct1, Pbk, Lars1, Cep152, Ska2, Anln, Melk, Hdac7, Fam110a, Zranb3, Pimreg, Gga2, Kifc5b, D14Ertd725e, C130098B18Rik, Ccr6, Cyb5r1, Dynlt2b, Kdelr3, Nars1, Il17a, Prr29, Slc35d3,
Kntc1, Esco2, Eprs1, Nuf2, Pkib, Stil, Cenpn

Study: GSE27241
